# ABC-294640

Organism: Homo sapiens
Source: Harmonizome dataset LINCS L1000 CMAP Chemical Perturbation Consensus Signatures
Set type: small molecule perturbation
Association: gene-small molecule associations by differential expression of gene following small molecule perturbation
Measurement: gene expression by L1000 assay

Increased expression (1):
- UBQLN2 (ubiquilin 2)
